Organism: Mus musculus
Source: Enrichr library RNAseq Automatic GEO Signatures Mouse
Set type: genes differentially expressed between conditions of a GEO RNA-seq study

Up-regulated or higher (250):
2310033P09Rik, Actn1, Adgrg1, Adora2a, Akna, Alpl, Amz1, Ankrd44, Arhgap17, Arl5c, Aunip, Avpi1, Bcl2l1, Bcl6, Bcl9l, Bco2, Birc2, Blk, Blnk, Btla, Camk2n1, Carmil2, Cblb, Cbx4, Ccl3,
Ccl4, Ccnd3, Ccr7, Cd274, Cd40, Cd47, Cd69, Cd72, Cd82, Cd83, Cd86, Cd8b1, Cdk17, Cdk5r1, Cited2, Clec2i, Clic4, Clint1, Cmtm7, Cnn2, Cotl1, Crim1, Cyp2j13, Cyria, Cyth1,
Dgat2, Dlgap4, Dnajb12, Dusp1, Ece1, Egln3, Elovl5, Ero1b, Erp44, Ets2, Fam107b, Fam131a, Fbxo42, Fcrl1, Fhip1b, Flvcr2, Fmnl2, Furin, Gadd45b, Ggps1, Ghitm, Gm12879, Gm12882, Gpcpd1, Gpr18,
Gpr183, Grip2, Grn, Hat1, Hck, Heg1, Heyl, Hnrnpll, Htra4, Icam5, Icosl, Id1, Ier2, Ifit3b, Ifitm2, Ifnar1, Ifnar2, Igfbp4, Igsf9, Ikzf1, Il10, Il17ra, Il1r2, Il2ra, Impdh1,
Inf2, Irf2bp1, Irf4, Irf5, Irf8, Jaml, Jmy, Jun, Kansl1l, Elk3, Kdm2b, Khnyn, Kit, Krt222, Lacc1, Lad1, Lgals8, Lgmn, Lif, Lims1, Lmnb1, Lsp1, Ly9, Lyn, Map2k1,
Marchf3, Marcks, Mcm10, Met, Mknk2, Mob3a, Ms4a1, Ms4a6c, Mybl2, Myl12a, N4bp2l1, Nebl, Net1, Nfatc1, Nfkbid, Nfkbiz, Niban3, Nr4a1, Tec, Nr4a3, Nuak1, Nuak2, Oas1a, Ocstamp, Optn, Orai1,
Pacs1, Pde4b, Pdlim2, Peli1, Phtf2, Pik3r3, Pim1, Plcb1, Plcd3, Plekha1, Plekha2, Plscr1, Plxnd1, Pou2f2, Ppp1r15a, Ppp1r18, Ppp1r3b, Mbp, Psmd14, Pstpip1, Ptpn3, Ptprj, Pxk, Tns1, Rabep2,
Rabggta, Rac2, Rbpms, Rhbdl3, Rhof, Rassf4, Zfp36, RP24-560O24.2, Sema7a, Serinc3, Serpinb1a, Serpinb9, Sfn, Sft2d2, Sh3bp5, Shisa8, Sik3, Slamf7, Rfc1, Slc25a1, Slc2a6, Slc31a1, Slc6a20a, Smarce1, Snx11,
Acat2, Socs3, Sphk1, Spi1, Spib, Srf, St3gal2, St3gal4, Stk10, Stk4, Stx6, Sumo1, Sytl3, Tagln2, Tamalin, Tbc1d1, Tcea1, Tha1, Ticam1, Tlnrd1, Tmem123, Tmem163, Tnfrsf13c, Tnfrsf19, Tnfrsf1b,
Tnnt3, Top2a, Lcp1, Trib1, Trpm5, Trps1, Tspan3, Ttyh3, Tyro3, Uhrf1, Vasp, Vsir, Wee1, Wnt10a, Wnt10b, Rad51, Ywhaq, Zbtb46, Zdhhc18, Zfp296, Zfp395, Zfp945, Zfpm1, Zhx2

Down-regulated or lower (250):
A630001G21Rik, Acox3, Adam19, Adap1, Adgrl2, Aff3, Agfg1, Agpat4, Ahr, Aicda, Arhgap25, Arhgef2, Arid5a, Arid5b, Arpc2, Atf6, Atosa, Atp10d, Atp2b1, Atxn1, Auh, Bach2, Batf, Bcar3, Bhlhe40,
Cacna1b, Casp8, Ccdc50, Ccdc88b, Ccr5, Cd84, Cd93, Cipc, Cldnd1, Cnih4, Coro7, Cpox, Creb1, Crem, Csf2rb, Ctsh, Cyld, Ddx11, Dennd11, Dennd1b, Dennd5b, Hrh2, Dnajb9, Dusp10, Efcab5,
Egr2, Eloa, Eml3, Eml5, Ercc6l2, Erlin1, Evl, Ezh2, Fam199x, Fam3a, Fbxw7, Fermt3, Ffar2, Fgd2, Fli1, Foxo1, Fxyd5, Galc, Garem2, Gcg, Gfpt1, Gimap1, Gimap3, Gimap4, Gimap5,
Gimap6, Gimap7, Gimap8, Gm15382, Gm28041, Gm2a, Gm45140, Gpr171, Gpr174, Gpr55, Gramd1b, Grap, Grk2, Gstt2, Gucy2c, Haao, Hdac10, Hectd3, Hlx, Hs3st1, Hsf2, Igha, Ighd, Ighg1, Ighg2b,
Ighg2c, Ighg3, Ighj1, Ighm, Ighv1-26, Ighv2-9-1, Ighv3-6, Ighv6-3, Igkv10-96, Igkv4-51, Il16, Il21r, Il4ra, Il6, Inip, Insm1, Irs2, Itgal, Itpkb, Jdp2, Kcna3, Kdm7a, Kif3b, Klf12, Klhl15,
Klhl18, Kmt2a, Ldb1, Lpxn, Lrrcc1, Lrrk2, Lrsam1, Ly75, Map3k14, Mapre2, Med13l, Mef2a, Mef2c, Mfsd2a, Mgat5, Mindy2, Mindy3, Mob3b, Nabp1, Ncoa2, Nedd4, Nek1, Nfil3, Notch1, Nptn,
Nsmce1, Nxpe3, Otulin, Otulinl, Pag1, Parp3, Pfkp, Phldb3, Pias2, Pik3cg, Pip5k1c, Plbd1, Plcb2, Plek, Plekho1, Plxnc1, Pmepa1, Pnpla8, Pou2af1, Ppp3cc, Prag1, Prkcb, Prr12, Ptch1, Ptger4,
Ptpn12, Rab20, Rab35, Rab3gap2, Rab43, Ralgapa2, Rasal3, Rbpj, Rec114, Reep3, Rfx5, Rhobtb2, Rnf19b, Rrad, Rxra, Sash3, Satb1, Sec11c, Sh2d2a, Siah2, Sigirr, Sipa1l3, Slamf6, Slc17a5, Slc25a53,
Slc35g2, Lat2, Smcr8, Soat1, Sowahc, Spop, Sptbn1, Ssh2, St3gal6, Stat5b, Rp2, Stk26, Stx7, Tab2, Tagap, Tank, Taok3, Tbc1d10a, Tbc1d14, Tgfbr2, Tjp2, Tmem109, Tmem131l, Tmem154, Tmem168,
Tmsb15l, Tnfrsf13b, Tnip1, Traf3ip3, Trim24, Tspan32, Ttc39b, Twsg1, Tyms, Uap1l1, Usp22, Vasn, Vav1, Wipf1, Zbtb18, Zbtb4, Zc3h12d, Zcchc18, Zeb2, Zfp239, Zfp280b, Zfp398, Zfp709, Zfp764, Zscan26

Set: Batf Nfil3 Wnt10A Mir155Hg GSE106427 1
Study: GSE106427
